Silenced gene: EHBP1L1
Species: Homo sapiens
Database: CM4AI KOLF21J CRISPRi Gene Perturbation Atlas, Harmonizome

Up-regulated genes (187):
ABAT, ABCA8, ABCC12, ABT1, ACY3, ADIPOQ, AMHR2, ANXA13, ARL5A, ARRDC3, ATOH8, ATRX, AVPR1A, AWAT1, BTBD16, C15orf62, C20orf204, C8orf89, C9orf57, CASP4, CASP8AP2, CATSPER1, CCR6, CELF3, CEP70,
CETP, CFAP99, CFI, CIDEC, CIMIP4, CLDN22, CLDN34, CLEC18A, CLEC9A, CMC4, CNGB1, CPB2, CPLX4, CRX, CYP17A1, CYP2D6, CYP4A22, DAPL1, DLGAP4, DLX3, DMRTC1B, DUSP2, DYNLT2B, EDAR, EDN2,
EPPIN, ERAP2, F7, FAM135B, FAM187B, FAM9B, FATE1, FCGR3A, FGF4, FKBP1C, FOLH1, FOXI2, FSCN2, GARIN4, GFRAL, GGH, GNAT1, GNG5B, GPR151, GPR68, GSTA2, H2AC25, H2BC1, H3-5, HINT2,
HPR, HTR1E, ICAM2, ICOS, IER5L, IGF2, IGFBP7, IL12RB1, IL13, KBTBD12, KCND1, KCNN4, KMT2D, KNG1, KREMEN1, LGALS2, LONRF1, LRRC61, LTF, MCL1, MR1, MS4A15, MUC15, MYO1A, MYO7B,
NAPSA, NCF4, NELL1, NEUROD2, NFAM1, NIM1K, NKX2-6, NOTUM, OR11A1, OR1C1, OR1L3, OR2A2, OR4N2, OR52E5, OR52K1, OSR2, PCDHAC2, PCDHB11, PCYOX1L, PGAM4, PHGR1, PLGLB2, PNPT1, PPDPFL, PPEF2,
PPP1R21, PRG4, PRICKLE4, PRODH2, PRSS41, PRSS54, PSG3, PTH1R, RAB25, RAB44, RASGRF2, RASGRP2, RNF24, RTL10, S100G, SCN10A, SDSL, SEC14L1, SELE, SERPINB5, SHCBP1L, SI, SIGLEC1, SIX2, SLC17A8,
SLC36A2, SLC36A3, SLC6A17, SLIT2, SOAT2, SPATA3, SPINK6, SPINT3, SPMIP3, SPRR1B, SPRR2D, STOML3, SURF4, SVEP1, TACSTD2, TCIM, TEX101, TEX13C, TGIF2, TLK1, TLR9, TM4SF4, TMED9, TMEM270, TMPRSS6,
TNFRSF13B, TRPV5, TSSK4, UBXN10, UCP1, VSIG1, VSIG8, WFDC11, ZNF227, ZNF524, ZNF804A, ZNF843
